Organism: Mus musculus
Source: Enrichr library RNAseq Automatic GEO Signatures Mouse
Set type: genes differentially expressed between conditions of a GEO RNA-seq study

Up-regulated or higher (250):
Chd7, Tigd4, Cd2ap, Gm14292, Nrip1, Zfp644, Zmat1, Caps2, Gpr50, Ddhd1, Bmpr2, Bgn, Dlx2, AW549877, Herc3, Pbx1, Glyctk, Six3, Bcl11b, Tmem181a, Foxp1, Adam23, Meis1, Slc17a7, Eif3m,
Mphosph8, Creb5, Irgm2, Ift70b, Igtp, Pou3f2, Sos2, Aldob, Trim25, Samd9l, En2, Traf5, Ifit1, BC094916, Gm38393, Gm15427, Gm3500, Eif2ak2, Atad2b, Upf3b, Lysmd3, Cux2, Mzt1, Gm8281, Foxo1,
Helz2, Zfp457, Gbp9, Pak3, Gm45105, Metap1d, Amot, Fam124a, Rassf2, Mef2a, Zfp11, Arid5b, Wdr31, GM21897, Fgd4, Msmo1, Apob, Mrtfb, Epha7, N4bp2, Gm42669, Smarcad1, Simc1, Ifi203, Ets2,
Sox3, Plch1, Igf2, Pirt, Kif21a, Ccdc39, Zfp106, Tmed5, Zfp292, Cpox, Rbm12b2, Ero1a, Sntb1, St8sia4, Lrrn4cl, Rtp4, Zfp783, Xpnpep2, Klhl13, Dlx1, Gpc4, Gucy1a1, Elp4, Grk1, Tpgs2,
Baz2b, Zswim6, Ttc28, Pyurf, Eya1, Fam184a, Onecut2, Tank, RP24-156K15.2, Gm10052, Dach2, Rhag, Myo3a, Tshz1, Gm12397, AC182748.3, Fgf13, Xaf1, Emx2, Pou3f4, Agps, Nhsl2, Scd1, Sox4, GM21833,
Six2, Paxbp1, Fgfbp3, Cntln, F2r, Zfp979, Tox, Ldhb, Filip1, Ifi44, Mmp12, Slc16a9, Rpl15-ps6, Cd200r3, Mier3, Oasl2, Cyp2j6, Idi2, Uvssa, Oas1b, Rasgef1b, Thoc2, Ccnc, Nfe2l2, Uggt2,
Mcc, Ptprk, Map2k4, Lrch2, Arid4b, Phxr4, Igf1, Nup35, Esrrg, Scoc, Lrch4, Rpl15-ps2, Cul4b, Ddn, Slc18a2, Gm6185, Clock, Tmem243, Osr2, Zbtb10, Pign, Sh3glb1, Spopl, Raver2, Manea,
Duxbl1, Dpy19l2, Itga4, Fnip1, Ifih1, Pdzrn3, Gcc2, Sltm, Slc8a2, Lats1, Uba7, Cps1, Fzd1, mt-Nd4, Magel2, Ttc21b, Trim30a, Pcdh18, Ass1, Tmem184c, Trnp1, Foxp4, GM26602, Spats2l, Stat1,
Tcp11l1, Irx1, Gpx3, Kcnq3, Mfap4, Dtx3l, Lmo4, Depdc7, Akap7, Pcdh19, Arglu1, Gbp4, mt-Nd5, Vps13b, Bicd1, Gm18588, Ube2l6, Kcnh7, Mrgprc2-ps, Rbm41, Mbnl1, Ythdc2, Pcdh10, Fign, Rock2,
Hdx, Styx-ps, Zfp945, Zfp267, Ifitm3, Map3k20, Dnajb9, Rnpc3, Acadsb, Adora3, Slc24a5, Gm13255, Gulp1, Vma21, Arrdc4, Stac2, Padi3, Itga6, St3gal1, Plekhg1, Fstl4, Psd3, Rigi, Cnot6l, Creb3l4

Down-regulated or lower (250):
2310011J03Rik, Abca7, Acta2, Adcyap1r1, Adgre1, Aif1, Aldh3a1, Amy2a1, Amy2a5, Anapc11, Anapc2, Anxa10, Ap1s1, Apoe, Arl4d, Arx, Atg4d, Atg7, Atp4a, Atp4b, Atp5mc3, Atp5mg, Atp5mj, Bax, Bin2,
Bloc1s5, C1qb, C1qc, Calb1, Calcoco2, Cpb1, Cd180, Cd33, Cd82, Cel, Cela1, Cela2a, Cela3b, Chchd2, Chchd4, Chia1, Cldn18, Clps, Coasy, Col6a3, Cox5a, Cox6b1, Cpa1, Cpxm2, Csad,
Csf1r, Ctrb1, Ctsd, Ctss, Cuedc2, Cwc22, Cwc22rt1, Cwc22rt2, Cwc22rt4, Cwc22rt5, Cwc22rt6, Cwc22rt7, Cx3cr1, Cyb5a, Cyba, Cyp11b1, Cyth4, Dclk2, Ddi2, Dera, Derl3, Dmbt1, Dock2, Dock8, Dyrk1b,
Ebpl, Egln2, Eif1, Eif6, Eola1, Fabp5, Fam219b, Fam222a, Fbxl12, Fcrl2, Fgd3, Fjx1, Fmnl3, Gad1, Gas6, Gkn1, Gkn2, Gm10177, Gm12461, Gm13717, Gm14654, Gm16216, Gm20605, Gm4353, Gm7336,
Gm7658, Gm8186, Gpn1, Gpr17, Grhl3, Grik3, Grm4, Gsta1, Gstm6, Hck, Hcls1, Hexb, Hhip, Higd1a, Hmces, Hmgcl, Hpgds, Ighm, Il10ra, IL1F9, Itgal, Klf16, Klhl5, Krt13, Krt18,
Krt19, Krt4, Krt8, Lgals2, Lhx6, Lypd8l, Maf, Mal, Micos13, Cblif, Mpeg1, Mpped2, Mrpl52, Mrps12, Mtmr14, Muc5ac, Muc6, Mucl3, Myh11, Myl6, Myo1f, Nab1, Ncf1, Nckap1l, Ndufa5,
Ndufb10, Ndufc1, Ndufs4, Nkx6-2, Cnp, Nrap, Nudt4, P2ry12, P2ry13, Parvg, Pdgfra, Pgc, Phf5a, Pin1, Pla2g1b, Pnlip, Pnliprp1, Polr1d, Ppef1, Ppp2r5a, Prmt1, Prss2, Try4, Prss3b, Psca,
Ptch1, Ptgs1, Ptpn7, Rab13, Rab3d, Rai2, Rasal3, Rnd2, Ror2, Rpl15, Rpl15-ps3, Rpl17-ps5, Rpl21, Rpl34, Rpl36, Rpl37a, Rpl39, Rpp25, Rprm, Rps11, Rps12-ps3, Rps13, Rps16, Rps16-ps2, Rps19-ps6,
Rps21, Rps29, Rptn, Scg5, Sec11c, Sec61b, Sec61g, Sel1l3, Selenop, Sla, Sfrp4, Sgk1, Sh3bp4, Slain1, Slc25a45, Slc35h1, Smoc1, Snx12, Sp9, Sprr2a1, Sprr2a2, St18, Svbp, Taldo1, Tarbp2,
Teddm2, Tff1, Tff2, Timm13, Tle5, Tmbim4, Tmed9, Tmsb4x, Tomm7, Tpt1-ps3, Trappc4, Trim13, Trpt1, Try5, Tssk6, Unc93a, Unc93b1, Uqcrq, Was, Xlr3b, Zbtb16, Zfp346, Zfp428, Zfp672, Zfp704

Gene list: Sp9 Medial Ganglionic Eminence-Derived GSE99049 1
Study: GSE99049
